Nafamostat (mesylate)_HEC-1-A
Homo sapiens, Harmonizome dataset Tahoe Therapeutics Tahoe 100M Perturbation Atlas

Nafamostat (mesylate) perturbation in HEC-1-A cell line (Tahoe Therapeutics)

Set type: drug perturbation
Association: gene-drug perturbation associations by differential expression of gene following drug perturbation
Measurement: gene expression by RNA-seq

Increased expression (100):
DCBLD2, RPL4, B2M, TOP2A, HSP90AB1, MKI67, RPS12, RPL26, RPS2, RPS3, RPL18, RPL12, MACROD2, PRRC2C, SET, VCL, RBM25, ARL6IP1, RPL23, RPL17-C18orf32, RPS19, RPL35, SYNE2, LUC7L3, CENPF,
ENO1, ANLN, EGR1, HMGB2, TPI1, FTL, CBX3, RBM39, RHEX, RPL13A, SON, PTMA, TAX1BP1, PNN, CALM2, ARHGAP29, RPS8, SENP5, NAP1L1, EIF4H, RPL36, ZNF292, AP2B1, IPO7, TAF1D,
NRIP1, BICC1, RACK1, RPL5, EIF5B, RPS15A, RPS14, OGA, IWS1, GPX4, SRRM2, KDM5C, MBD5, NUCKS1, KAZN, NPM1, FTH1, EIF1, SRRM1, RPS4X, KIF5B, RPS5, RPL14, CNBP, DHRS3,
MATR3, TMSB4X, HNRNPDL, ITGB8, BAZ1B, BOD1L1, EZR, RAD21, UBE3A, ATP1B1, UTRN, OXR1, BICD1, RSRC2, HP1BP3, ZRANB2, SKP1, ANP32B, SPIDR, H1-0, ASPH, CALM1, PLS3, TXNRD1, DHFR

Decreased expression (100):
- GAPDH (glyceraldehyde-3-phosphate dehydrogenase)
- NDRG1 (N-myc downstream regulated 1)
- HSPA5 (heat shock protein family A (Hsp70) member 5)
- SIPA1L3 (signal induced proliferation associated 1 like 3)
- FNDC3B (fibronectin type III domain containing 3B)
- POTEF (POTE ankyrin domain family member F)
- FLNB (filamin B)
- LAMB3 (laminin subunit beta 3)
- TPM4 (tropomyosin 4)
- ANXA2 (annexin A2)
- P4HA1 (prolyl 4-hydroxylase subunit alpha 1)
- HSP90B1 (heat shock protein 90 beta family member 1)
- ACTG1 (actin gamma 1)
- IARS1 (isoleucyl-tRNA synthetase 1)
- HMGA1 (high mobility group AT-hook 1)
- AHNAK (AHNAK nucleoprotein)
- CD44 (CD44 molecule (IN blood group))
- UBE2E2 (ubiquitin conjugating enzyme E2 E2)
- RBMS3 (RNA binding motif single stranded interacting protein 3)
- GPRC5A (G protein-coupled receptor class C group 5 member A)
- P4HB (prolyl 4-hydroxylase subunit beta)
- LAMA4 (laminin subunit alpha 4)
- PDIA3 (protein disulfide isomerase family A member 3)
- MT2A (metallothionein 2A)
- ITGA3 (integrin subunit alpha 3)
- LAMC2 (laminin subunit gamma 2)
- S100A10 (S100 calcium binding protein A10)
- IGFBP3 (insulin like growth factor binding protein 3)
- TPT1 (tumor protein, translationally-controlled 1)
- CDCP1 (CUB domain containing protein 1)
- ITGA6 (integrin subunit alpha 6)
- TAOK1 (TAO kinase 1)
- HSPA9 (heat shock protein family A (Hsp70) member 9)
- KRT7 (keratin 7)
- EGFR (epidermal growth factor receptor)
- BPTF (bromodomain PHD finger transcription factor)
- TAF15 (TATA-box binding protein associated factor 15)
- PATJ (PATJ crumbs cell polarity complex component)
- TANC2 (tetratricopeptide repeat, ankyrin repeat and coiled-coil containing 2)
- SERPINB1 (serpin family B member 1)
- GNB1 (G protein subunit beta 1)
- PKM (pyruvate kinase M1/2)
- DSG2 (desmoglein 2)
- HMGA2 (high mobility group AT-hook 2)
- VDAC1 (voltage dependent anion channel 1)
- CANX (calnexin)
- ZNF609 (zinc finger protein 609)
- LDHA (lactate dehydrogenase A)
- TMSB10 (thymosin beta 10)
- EMP1 (epithelial membrane protein 1)
- ANKRD11 (ankyrin repeat domain 11)
- SETD5 (SET domain containing 5)
- CAPN2 (calpain 2)
- UPP1 (uridine phosphorylase 1)
- DLC1 (DLC1 Rho GTPase activating protein)
- HSPG2 (heparan sulfate proteoglycan 2)
- PAX8 (paired box 8)
- AKAP12 (A-kinase anchoring protein 12)
- AGAP1 (ArfGAP with GTPase domain, ankyrin repeat and PH domain 1)
- PHLDB2 (pleckstrin homology like domain family B member 2)
- F3 (coagulation factor III, tissue factor)
- LRRFIP1 (LRR binding FLII interacting protein 1)
- MAP4 (microtubule associated protein 4)
- TTC3 (tetratricopeptide repeat domain 3)
- TPD52 (tumor protein D52)
- LINGO2 (leucine rich repeat and Ig domain containing 2)
- TEAD1 (TEA domain transcription factor 1)
- IQGAP1 (IQ motif containing GTPase activating protein 1)
- AFF1 (ALF transcription elongation factor 1)
- FNIP1 (folliculin interacting protein 1)
- GBE1 (1,4-alpha-glucan branching enzyme 1)
- SH3KBP1 (SH3 domain containing kinase binding protein 1)
- TIMP2 (TIMP metallopeptidase inhibitor 2)
- TRIO (trio Rho guanine nucleotide exchange factor)
- RAP1B (RAP1B, member of RAS oncogene family)
- KRT19 (keratin 19)
- RPS15 (ribosomal protein S15)
- WASF2 (WASP family member 2)
- FBXL2 (F-box and leucine rich repeat protein 2)
- MBNL2 (muscleblind like splicing regulator 2)
- GARS1 (glycyl-tRNA synthetase 1)
- SEC31A (SEC31 homolog A, COPII component)
- IGF2BP2 (insulin like growth factor 2 mRNA binding protein 2)
- RHOA (ras homolog family member A)
- SMAD3 (SMAD family member 3)
- GFPT1 (glutamine--fructose-6-phosphate transaminase 1)
- SHANK2 (SH3 and multiple ankyrin repeat domains 2)
- ANK2 (ankyrin 2)
- UBE2H (ubiquitin conjugating enzyme E2 H)
- RPL7A (ribosomal protein L7a)
- PTGS1 (prostaglandin-endoperoxide synthase 1)
- THSD4 (thrombospondin type 1 domain containing 4)
- ATP2C2 (ATPase secretory pathway Ca2+ transporting 2)
- ANXA1 (annexin A1)
- ARFGEF3 (ARFGEF family member 3)
- MAML2 (mastermind like transcriptional coactivator 2)
- PPDPF (pancreatic progenitor cell differentiation and proliferation factor)
- FNBP1L (formin binding protein 1 like)
- CARD11 (caspase recruitment domain family member 11)
- ESYT2 (extended synaptotagmin 2)
